P-Tefb Complex Lethal Cancer-Associated GSE55030 1
Homo sapiens, Enrichr library RNAseq Automatic GEO Signatures Human

Study: GSE55030
Set type: genes differentially expressed between conditions of a GEO RNA-seq study

Up-regulated or higher (250):
STMN1, MME, GDPD1, PDCD10, DBF4, GPX8, HAX1, CSAD, CPT1B, SLC7A5, ABCC5, RSRP1, ACSS1, RPL27, FN1, NAV3, NSUN5P1, RP11-572P18.1, SLC7A11, CDK14, GSAP, DPP4, CLIC4, CA13, KLK3,
CIAO2A, TSC22D3, MAPK13, ISYNA1, PTPN12, GNB4, POLR1D, CARS1, LACTB2, TPT1, SELENOF, CDK8, DEPDC1B, CLU, HERPUD1, TMEM45B, SLC39A8, SMG1P3, SDHAF3, PTPRR, NAMPT, SLPI, CTH, CCDC14, ZNF354B,
XAGE1B, REEP3, POMP, KIF20A, TROAP, RPS15A, RPL21, ZNF300, SLC38A2, NDUFB5, FSTL1, PON2, TMEM106C, PHTF2, MDK, GAS2L3, CCNB1, ASNS, DNAJB9, PILRB, JAG1, KLHL24, RPA3, GTPBP2, CWC15,
TSPAN13, MTIF3, CCNL1, TENM1, HMGCS2, CD55, MTMR6, SLC16A14, ATP5MK, BTG1, RPL17, CKS2, NRSN1, HECTD2, PBK, DENND1B, CAPZA2, AZGP1, ETFA, RSL24D1, MAGEA1, CAPRIN2, CCDC159, ATXN1, BEST1,
PPEF2, GULP1, TSPOAP1, SEMA3C, PRPF39, ATP5MF, RAP2B, FZD4, BRI3, NXF2, GOLT1B, CCNB2, PLEKHG4, PFDN4, POLR2J3, MRPS33, CAMK2N1, NECTIN3, KMT2C, RIMS1, DDIT3, PARP14, SLC22A3, H3C11, KNL1,
CCDC85A, ESYT3, RPL22L1, PARPBP, MRPS15, BCAT1, NAPEPLD, RP11-1023L17.1, COXFA4, NUPR1, GALC, GPR160, GOLGA8A, FUCA2, GRIN2C, PAGE1, APP, KCNK1, ARHGAP28, ADGRG6, NOVA1, NNT, VEGFA, CERK, PARP8,
SPART, TMEM267, S1PR3, CSTA, DLGAP5, TAF1D, SYT4, PLD1, HMGB1P5, ATP5PO, EGF, SYTL2, PIF1, AMOTL1, MAPK6, COMMD10, ADD3, PTPN20, STAG3L4, HSBP1L1, KALRN, SOHLH2, ANAPC15, FRY, RBIS,
HBP1, H1-5, ARHGEF26, WASH5P, PLCG2, BET1, PLA2G2A, KLK2, DDC, CALD1, H1-2, ATF4, CHAC1, CD58, WIPI1, ATP5MG, S100A13, IFRD1, STAG3L5P, UFM1, HSPA13, CALM2, NDUFB9, TRIM2, PSTK,
HSPA5, XAGE1A, AP000769.1, N4BP2L2, ST6GALNAC1, RBM24, H4C16, NUSAP1, NXF2B, UBE2E1, MCTP2, GOLGA8B, PABPC1L, CCNL2, SLC37A3, GUCY1B1, THBS1, RPS14, B2M, GLYATL2, CDKN3, SCML1, MAT2A, FNDC3B, RIMBP3C,
LTN1, NIBAN1, MYLK, H2AC11, SMIM30, COX7B, AMACR, BAGE2, WDR74, HMMR, ECT2, FAM135A, PTTG1, AHSA2P, MYO6, COMMD3, TTC39B, KLHL1, TMSB4X, MEST, FGF13, ATP5F1E, LNX2, NUF2, PPFIA2

Down-regulated or lower (250):
CCND1, LRP11, GTF3C1, TMEFF2, ZNF367, ALDOA, MCM5, EPHA3, CCDC47, DDX23, RPS4Y1, SQLE, NIBAN2, LMNA, FTSJ3, STARD7, FLNA, PCYOX1, GOLM1, IMP4, KCNMA1, GGCT, KRT18, HSPD1, CCT2,
NOP9, AHSA1, VIM, ATP6V1A, TBC1D14, TKT, ELOVL6, COL4A5, ARFGEF3, CTSL, STAT1, DNAJA1, SPR, SORD, GOT2, SRXN1, NAP1L4, SELENOI, FYCO1, CPS1, KIF1C, FTH1, GTF2F1, CNP, RDH11,
ST13, ZNF91, MCM6, PTPRF, RRP9, PEG3, CCT4, TUBB3, MIMS2, UNG, PKP3, TOP2B, HSP90AA1, ATP1B1, EZR, FKBP4, CLCN3, CHAF1A, TUBA1A, PLCB4, PES1, GNA11, POLR1B, EEF1D, CLTC,
ABLIM1, CSRP1, GSTA1, NUCLEOLIN, AFG3L2, UBFD1, PDCD11, HOMER2, MCM10, KIFC3, E2F1, PFKL, SERBP1, GEMIN4, HK2, BLTP2, IPO4, MTR, RPL13, CTTN, LSS, MYBBP1A, ABCC4, NOLC1, PGM1,
RPL3, ICMT, PSMD1, DHCR24, ABAT, EEF1G, SRSF1, NUDC, SURF6, MCM4, AR, CCM2, CCT7, STX6, RNF168, APLP2, GALNT10, MAN2B1, KRT8, CDC25A, THEM6, BCAP31, MCM2, CAD, TTLL12,
SLC45A3, MYH10, DAG1, TUBA4A, KARS1, PARP1, SLC2A12, FOXO3, TOMM34, LAMB2, PAICS, UHRF1, DEGS1, GATD3, CMTM4, XRCC5, HERC3, SLC9A2, CNDP2, DUXAP9, RMND5A, ENO1, MSH6, TUB, RANBP2,
RRBP1, KIAA0930, VCP, CCT6A, ZBED1, TUBB, ACLY, ALDOC, TCP1, NKX3-1, DHX9, MCM3, LAP3, NUCKS1, CBX6, SLC39A10, LAMC1, CPNE3, PLK2, ASMTL, LAD1, EIF3B, SEPTIN9, DHCR7, ABHD2,
MLEC, USP5, CDC6, NOP14, MFAP1, UNC13B, TUBB4B, SESN1, YBX1, ESYT1, DSEL, FEN1, BDP1, DTL, HNRNPU, MACROH2A2, PA2G4, EIF3A, SUPT16H, LIMCH1, DDX3Y, HSPA1B, STIP1, APEH, TSPYL1,
NEIL2, MRFAP1, PYCR3, PSMD2, CDKN1A, EIF3C, CFAP69, GNL2, FAM168B, WDR3, BZW1, SH3BP4, CCDC85B, WDR1, LMNB2, POLR2B, SH3BGRL, MDN1, USP22, HSP90AB1, ZBTB43, STAT3, HK1, FGFRL1, SLC46A1,
EPPK1, ARG2, PPM1G, DCTN1, GALNT3, ADAMTS1, AMFR, SEC23B, IMPDH2, SDC1, KPNB1, CERS2, HMGCS1, CCT5, NOL6, SPON2, LPAR3, DSC2, TMEM109, SEL1L3, HDLBP, MRPS26, DHX15, FAM111B, JPT2
